Organism: Homo sapiens
Source: CM4AI KOLF21J CRISPRi Gene Perturbation Atlas, Harmonizome

Up-regulated genes (267):
CD200R1, TMIGD3, SLC6A19, PXT1, CTAGE1, OSTN, SAA1, SMPD3, LOX, SSR4, TMEM237, LY6K, VIT, AVP, ZNF615, CCDC74B, OTOF, RFPL2, ABCB1, FLRT1, IL17REL, DACT3, FAM161B, KLK8, ITGA11,
LPAR2, GHRH, TLR2, GOLGA8M, SMG5, GBP1, SMAD1, CALHM5, H1-6, ADH7, ABCB11, RAB3IL1, SYPL2, PAX7, IFIT2, KCNS1, ATP13A1, PGR, TRAF1, CKB, ATP2B3, CCDC83, INTS3, PRDM13, FSHR,
ZNF705D, LURAP1L, CARS1, GALNT9, CFAP52, ZDHHC20, BTBD18, MS4A7, TMEM215, PTGIR, CACNA1I, SPDEF, AANAT, HTR2C, CLEC3A, ZDHHC12, MYO1G, AK8, TPPP2, TEX101, EVPLL, ULBP1, RIPK3, NTN4, AIMP2,
GPR62, SERINC1, LRRC46, CCL27, TMEM140, C1QTNF2, LOXL3, COX7B2, FBXO47, SUN5, C1QTNF1, BRDT, GAD2, SMIM17, TENT5C, SAMD15, C5orf46, PSMD8, SLC51B, EOGT, MRPL53, CCDC190, DMRT1, FXYD3, OR2A5,
TMPRSS5, SYCP1, PRSS12, ACER1, F7, CXCR5, SULT4A1, CACNB2, FAM81B, MMP9, PCDHGA12, MSS51, H2BW2, NT5C3A, PCDHB9, LIN52, ROM1, VSTM2A, LILRB3, GOLGA8R, SACK1A, F2, AKTIP, TNFRSF19, C7orf25,
ALDH3B2, STAB1, CRYBA4, GLYATL1B, RDH16, SLC24A4, ARMCX5-GPRASP2, COL19A1, SOX1, GATAD1, NPIPA5, HPCAL4, C16orf86, TUBB8, LGSN, C8orf89, AMBN, SMPD1, ADGRG3, ISLR2, TRPV6, LAMP3, ABL1, PCDHGA11, VEGFC,
KLC2, SLC28A1, DNAH12, PKHD1L1, SLC6A1, PRRT1, RGS10, CRACR2B, C1orf116, RGS11, LTK, PRR22, CD28, CROCC2, NELL1, SOX30, MAML3, HSPB7, BNIP3, LRRTM1, HHATL, NTSR1, DDX53, PTPDC1, SAMD11,
GOLGA8H, NPIPA8, METTL24, PRAM1, MAST4, CXCR4, GPR34, CRYBB2, FIBIN, CARNS1, TRIM55, KRT222, NBPF1, SLC46A2, ALG3, DRC11L, CCL3L3, PRR36, SPACA5, LOC124900192, RNF225, KLHL35, LHFPL7, TDRD10, NR0B2,
C16orf78, BTNL8, NOTCH4, EMCN, AKNAD1, SETD1B, TACSTD2, ITIH2, ANTXR1, SCAMP2, GLRA3, LVRN, CD27, LCN12, P2RY2, HPX, GASK1B, LRRC4B, SOX18, ANKK1, CCDC8, KMO, BRD8, CIMIP4, NMUR1,
ANKRD62, CNTN6, GNGT2, CDH17, MS4A14, C22orf42, CCDC110, PSKH2, TMEM176B, MYLK2, FGF16, PPP2CB, AASDHPPT, FETUB, H2AC7, ZNRF3, GPRC6A, NPRL3, HUS1B, SCEL, XAF1, FNDC9, FOXN4, DPF3, GPR149,
KLK2, PSAT1, IFIH1, FCHSD1, CADPS2, MAGED4, DNAH1, IER5L, GFRAL, EFCAB3, TAL2, PCDHB8, CHRDL2, RTL5, CCDC71, AMPD1, NT5C2

Silenced gene: GARIN1B
